# KSR2 knockdown 96h HA1E

Organism: Homo sapiens
Source: Enrichr library L1000 Kinase and GPCR Perturbations
Set type: genes differentially expressed after knockdown, knockout, mutation or overexpression of the named gene
Resource: https://clue.io/

Up-regulated or higher (300):
ABHD6, ACACB, ADAMTS12, ADAMTSL2, ADTRP, AGRP, AIRIM, ANGPT2, ANKRD53, APOC1, ARAP3, ARHGAP17, ASMT, ATP6V1F, AVPR2, B3GNT3, BCL2A1, BPNT1, BTF3, BTRC, BUB1B, C3orf36, C5, CACNA1C, CALCOCO2,
CAMK1G, CBX4, CCDC144A, CCDC70, CD247, CDC40, CDH12, CDH22, CELA2B, CEP135, CFAP46, CHAT, CHI3L2, CHN2, CHRM4, CLP1, CLXN, CMKLR2, CNN1, CNOT4, COQ8A, CRLF2, CRYAA, CRYBA4, CRYGC,
CRYGD, CSHL1, CSNK2A1, CTNS, CYP19A1, DAGLA, DBF4B, DCAF13, DENND3, DGCR6L, DGKQ, DHX58, DIP2C, DNAH6, DNAJA2, DNTTIP2, DRD3, DYNLT1, EFHC2, EIF1B, EIF2AK2, EIF5B, ELSPBP1, ENTPD7, ETAA1,
ETS1, ETV3, EXOSC1, EXOSC5, F2RL3, FAM8A1, FBXL12, FBXO11, FBXO3, FBXW10B, FCAR, FLJ11292, FLJ11710, FOXD3, FOXE3, FOXL1, FSCN2, FSTL4, GALR3, GBX1, GCM1, GH2, GLRA1, GMCL1, GOLGA8G,
GPR75, GRIN2C, GTPBP1, GTPBP4, GUK1, H3C6, H4C7, H6PD, HAMP, HBP1, HCN4, HERC4, HERC5, HEXA-AS1, HMGN3, HNRNPR, HP, HPS6, ID2B, IFITM3, IFNA6, IFNB1, IGSF9B, IL15RA, ITGB1,
JAG1, JAK3, JOSD1, KANSL3, KEAP1, KIAA0408, KIF25-AS1, KIR2DS4, KLF9, KLHL1, KLHL35, KRT35, KRTAP5-9, LAMA5, LMX1B, LOC100130331, LOC100131298, LOC100294145, LOC400084, LOC441204, LRP2BP, LRRC8D, LY6E, MAK, MAML3,
MAP3K3, MAPK4, MAPK7, MAT2A, MATN3, MBD5, MC3R, MCFD2, MIR600HG, MMP27, MMP3, MNT, MORF4L1, MPL, MR1, MRPS18C, MTFR1, MTMR3, MUC7, MYEF2, MYH11, MYL12B, NDOR1, NDUFB8, NFKBIE,
NR5A1, NRG2, NTSR2, OBI1, OCLM, OR1D2, OR1F2P, OR2B6, OR2S2, OR3A3, OR6A2, ORM1, PAH, PAPOLG, PAX4, PCF11, PDGFA, PDGFB, PDHX, PGLYRP1, PNP, POU2F1, POU2F3, PPIAL4A, PPP1R10,
PPP4R4, PRKCG, PSG3, PTGS2, PYY, QRICH1, RAP1GAP, RAP2A, RAP2B, RBFOX2, RFC1, RFX7, RFXAP, RIMS2, RLBP1, RMND5A, RNF17, RPUSD2, RSPH14, RUNDC3A, RUNX1, SARDH, SART3, SCNM1, SEC24D,
SERTAD3, SETDB1, SHARPIN, SLC17A7, SLC22A7, SLC28A3, SLC49A3, SLC66A3, SLC67A1-AS, SLC6A7, SLC8B1, SLFN12, SLIT3, SMAD5-AS1, SNRPB2, SP100, SP110, SPACA1, SPAG11A, SPAG11B, SRPK1, ST3GAL6, STK17A, SUPT5H, SYK,
SYT12, TAF1, TAF1A, TAF4, TAF5L, TAS2R13, TCP1, TERT, TEX41, TGFBR1, THAP1, THRB, TIMM22, TMED7, TMEM151B, TNFRSF10D, TNFSF14, TNR, TPT1P8, TRAPPC6A, TRPV4, TSHZ2, TSNAXIP1, TSPYL2, TTC23,
TTI2, TULP2, UBE2D3, URB2, USP24, VCPIP1, WAC, WFDC8, WNT1, WNT6, WRNIP1, XRCC3, XYLB, YY2, ZBP1, ZBTB3, ZCCHC10, ZFP36L2, ZNF207, ZNF224, ZNF277, ZNF44, ZNF512B, ZNF551, ZNF79

Down-regulated or lower (300):
IRGC, HARS2, DOP1B, DPY19L1P1, C1orf35, ORC5, HMGN2, TCL6, RPS18, LBX1, LOC100129648, RBM42, FAM168A, NEK1, MRPS34, RAB3B, ATXN10, GSTM2, E2F8, CAPN11, PCCB, RAD51D, KCNJ10, ALS2CL, LSS,
ICA1, ARHGEF10L, NAA15, DDAH2, TSR3, SNAP91, TPGS2, PMS2P2, APOBEC1, GABRG3, UCN, SMAP1, PAOX, GFER, MEA1, SSTR1, CCDC28B, RNF10, PRRC1, POLG, RGS14, PSMD8, NRDC, PLCH1, DOCK1,
STOML1, RHBDD3, PBX2, AREG, TRAK1, UQCR10, RPS6KA4, MAP4, KRTAP4-7, NUBP2, DHRS12, PYGL, USP20, MADD, PSMD9, TBC1D22A, KRT83, LTK, MGST3, ERG28, GALT, DPF1, PRO2012, SDHAF1, THTPA,
TMCO1, DDX47, MRPL19, ASF1B, PRORP, BCKDHB, QTGAL, LIMD1, SLC37A4, TADA3, GABBR2, S100A7, KIAA0586, VPS52, NOX3, RBMS2, NUBPL, CUL9, ARL6IP4, TRPM2, MAPKAP1, COL6A2, RPL37, TRGV5, RXRB,
TM9SF2, CFL1, ERMP1, PSG7, SLC9A5, DHFR, NYX, ACTG1, MYO5A, ADAMTS3, TTLL1, CDH20, VPS13D, CLN5, PDK1, FRAS1, PRKN, ANTKMT, PEG10, PIN1, EMC1, ZNF35, BAP1, GRAMD1B, ZFP36L1,
MRPL4, EGF, MPI, MYCL, SLC11A2, FHL3, RPH3AL, TEX261, CRYBB2P1, PHF7, HDAC6, SEMA6A, RPS15, RPSA, AKAP4, HOXD12, BIN1, ZNF280B, GNB5, MEFV, RPL7A, RPS3A, PDAP1, MMS19, WRAP73,
MPIG6B, ITGB4, RPS20, KLHL22, KCNQ1DN, KIF3C, GOLGA1, CEMP1, ASMTL, TMEM144, ARHGAP10, IKZF3, STUB1, ZNF205, FKBP6, AZGP1P1, RGSL1, LOC220077, PPP1R7, NR2C1, HOXA3, CAMSAP1, TTC31, PGK2, SGSM3,
CDC27, PPM1F, SCAP, DALRD3, CINP, LMO1, SLC35B1, LOXL2, ADCY10, RPS27, NKX2-5, EIF4E2, SSX3, EXOSC10, TXNRD2, TNXB, NECAB3, RPL23A, IL12B, MOGS, MTX2, PIWIL1, KCNJ13, EAF2, GRIK1,
MLEC, KCNJ1, FANCI, OAZ2, TYMS, DUS2, TRMT5, SLC67A2, HDAC3, RPS12, COMT, RPL24, PYHIN1, RPS23, FAIM2, CDK2AP2, RER1, MAPKAPK5-AS1, RPS10, PCBP3, HS3ST1, STK16, ATP6V0A2, ACADS, TYRP1,
GOLGA8H, INPP4B, OTUB2, PCYT1B, STAMBPL1, RNLS, FAM66D, RHBG, C2CD2, RPL32, RNF8, RPL41, CLTB, TINAGL1, NDUFB7, SLITRK5, YKT6, CLIP4, ESS2, CEBPA, LFNG, DDX41, ANKS1B, EDN3, NUDCD3,
PLPP1, UIMC1, IGKV3-20, PWP1, STX12, SNTB2, KXD1, COL18A1, APOBEC3F, IL17RA, AAGAB, SETD4, TMPRSS2, CYTH3, ATP1B4, MRPL46, ANAPC1, HMGCL, ZNF484, FLG, PRM2, ATG13, RAI2, HLCS, PRMT2,
NCKIPSD, LMTK2, RPS6, COL8A1, RPL6, NIN, ZCWPW1, H2BC13, GINS3, EIF2B1, COQ3, PPIA, PAXBP1, RPL27, ANKRD13C-DT, CENPO, PDCD1, TSC22D2, HR, TLCD3A, CES1P1, ZFHX4, PRCP, CSTF2, ATP2C1
